Organism: Homo sapiens
Source: Enrichr library Kinase Perturbations from GEO
Set type: genes differentially expressed after knockdown, knockout, mutation or overexpression of the named gene
Resource: http://www.ncbi.nlm.nih.gov/geo/

Up-regulated or higher (300):
ABCE1, ADO, AEBP2, AGAP2, ALDH4A1, ALPI, ANAPC10, ANKRD16, ANKRD28, ARF1, ARHGEF19, ARMC7, ASMTL, ASXL1, ATOX1, ATP5MG, ATP6V1E1, AVEN, BCAS2, BECN1, BEST2, BNIP1, BNIP3, BPNT1, BRAP,
BRD9, BTBD6, C11ORF48, C1GALT1C1, C1QBP, CABS1, CCDC107, CD248, CDK5RAP1, CDYL, CELSR3, CEP95, CFAP20, CGN, CHID1, CHMP1A, CHMP2A, CHRNA3, CKAP2, CMC2, CNOT6, COP1, COPZ2, CREB5, CSRNP2,
CTR9, CTSK, CXXC5, DCAKD, DDX1, DDX23, DNAJB12, DNAJC30, DOK4, DPH1, DUSP22, DYNC1H1, DYNLT1, EEF1E1, EEF1G, EMC3, ENTR1, EP300, EWSR1, EXOSC1, EXT1, FAM133B, FAM50B, FBL, FEZ2,
FLII, FN3KRP, FOLH1, FXR1, FYRD1, GABARAPL2, GCDH, GCN1, GGNBP2, GNPNAT1, GOLGA3, GPAT4, GRPEL1, GTF2E2, H2AZ1, HACL2, HAUS7, HGF, HMG20B, HNRNPH3, HNRNPR, HYI, ICAM2, IFI27, IGFLR1,
IL13RA1, IL4R, INTS7, IP6K2, IQGAP1, IRAK4, IVD, JPT1, KCTD15, KLHL36, KLK2, KMT5B, KRT36, LAGE3, LAPTM4B, LAPTM5, LBX1, LNX2, LOC389906, LPIN1, LRP8, LRRFIP2, LSM1, LYPLAL1, MACF1,
MALSU1, MANBAL, MARK3, MCAT, ME3, METTL14, MEX3C, MIA2, MMADHC, MPP1, MRC2, MRM2, MRM3, MRPL1, MRPL13, MRPL35, MRPL46, MRPL9, MSH3, MSRA, MTARC2, MTFR1, MTFR1L, MTRES1, MTRF1L,
MTRFR, MYO10, NANS, NARS2, NDFIP1, NDUFAB1, NDUFB2, NDUFS8, NECAB3, NEK6, NFU1, NIFK, NIT1, NOL10, NOL8, NOS1AP, NPC1, NPTXR, NUDT16L1, NUDT3, OAF, ODR4, OGFOD2, OPN3, OSER1,
OSTF1, OXCT1, PAPOLA, PARK7, PARPBP, PC, PCDH18, PDE6G, PDS5B, PEF1, PFDN1, PFDN5, PHACTR4, PHF20, PKP4, PLEKHG6, PLEKHH1, PLP2, PNLIPRP2, POP5, PPIC, PPIH, PRCC, PREP, PRPS1,
PSMA3, PSMA4, PSMA5, PSMB7, PSMD4, PYM1, PYURF, QRICH1, REL, REXO4, RFXANK, RIC8A, RING1, RMND1, RNF135, RNFT2, RPL13P5, RPL38, RPL41, RPL7, RPS12, RPS16, RPS8, RPSA, RPUSD4,
RWDD1, SAA4, SAMD13, SAMM50, SCCPDH, SDHA, SEPTIN2, SFT2D3, SGSH, SIN3A, SIRT3, SLC25A5, SLC26A11, SLC43A1, SLC7A6, SLU7, SMC1A, SMS, SNRPD1, SNRPF, SPAG7, SPECC1L, SRI, SRXN1, SS18L2,
ST6GAL2, STAMBP, STEEP1, STRAP, SYPL1, TACC2, TASP1, TCEAL8, TCF3, THUMPD3-AS1, TMA7, TMED1, TMEM120A, TMEM18, TMEM248, TMEM255A, TMEM50B, TMEM51, TMEM68, TOR1B, TRIM68, TRRAP, TUBD1, TUBGCP5, UBE2Q1,
UBXN8, UMPS, UQCRH, UTP11, UTP3, VBP1, VIM, VMA12, VPS35L, VPS9D1, WASHC1, WDFY3, WDR89, WNT1, YAE1, YWHAH-AS1, YY1, ZBTB17, ZMAT2, ZNF398, ZNF44, ZNF45, ZNF654, ZNF764, ZNF83

Down-regulated or lower (300):
NUTF2, EFNB1, WDCP, NDUFAF4, N4BP2L1, ANTXR1, TCF15, DBI, RAP1A, UQCRQ, XRCC6, CLK4, COG3, TBC1D15, CCT6A, CRY1, CAVIN3, TBCK, KHSRP, DHX37, C14orf119, ASB1, HSF2, HIPK3, UBE2H,
CLASRP, RBM15B, BOLA1, TM4SF19, DNPH1, RBM6, ABI1, RNF166, UCHL3, DHX38, OR2A9P, FDPS, ALKBH7, DYM, RPGRIP1L, ATF4, ARL8B, MAP3K12, C19orf12, LOC153811, MAST3, STUM, MRPS12, EIF2B4, POMT1,
EZR, RPIA, ABHD16A, RALGPS1, NME2, C8orf76, ANKH, UQCRFS1, THOC7, METTL26, RSU1, H3-3B, TMEM185B, RPS3, NVL, DDX6, EIF3J, AKR1A1, PIP4K2B, COQ8A, TRAPPC2, PIGV, CREB3, TPCN1, ADGRL4,
FOSL2, PBK, LYRM4, KIF1C, HPF1, RPS13, AQR, RAN, MRPL10, TMEM134, SETD6, ELK1, PDHA1, SLK, MPPE1, UBE2N, CIAO2A, ANKRD49, ATP8B2, AGPS, ZBTB5, ERMARD, SCAP, C6orf89, ABCB7,
KDELR2, RPS24, SPIRE1, PALS1, UBE2D1, PHKB, ARPIN, ERBB2, METTL13, AZI2, KLHL8, FGD5-AS1, RAB6B, MCU, SMAD2, SLC23A2, LEF1, LONRF1, SDF2L1, FAM120A, HOMER1, PGR, SGTB, LSM5, DDT,
ZNF721, HELLS, HACE1, TPCN2, STK32B, FBXL2, THEM4, RSRC2, RFT1, EFEMP2, C9orf78, NAA80, SELENOI, GDF9, FAM20B, RPLP2, DCTN1, IMP4, RPS27, LIG3, CHTOP, MBTPS2, DDX49, MRPS23, LIN7A,
ANAPC5, CENPP, CHMP2B, ZNF586, MAGED2, DNAJC3, ABI3, TM2D3, TRAPPC3, PEX26, BLVRA, UFSP2, CBR4, UNC13B, HCG18, P4HA2, KIT, C11orf71, HAUS5, PIBF1, NDUFA8, SCO2, CDC73, TTLL7, UBAP2L,
TRIM62, AKR7A2, EIF2B1, SNX17, TTC8, NPR2, GTF3A, TBXA2R, INF2, AGGF1, PGS1, PHF13, PIGO, AP5M1, MED7, RXYLT1, GUSBP3, SNU13, DRAM1, SAR1A, RASD2, BLK, NUDT2, ENO1, DMXL1,
FAM3C, MDH1, GNL1, PYCR1, MDFIC, IGHMBP2, MED8, CRADD, MRPL44, RBM22, DPY19L2P2, LIPA, ATG4D, ANXA2, LAMTOR2, LOC100093631, WDR77, PPA1, BCL6, IGF2BP1, HOXB4, RALBP1, ADPGK, RAB11FIP2, RPS15A,
TAF8, TAF1C, THADA, MYNN, MEF2C, ZFP36L1, VPS4B, MTX2, HPS6, FAM131B, FGF8, STN1, SLIRP, TRIM66, DHX36, MCRIP1, COPS6, EIF4G3, IFRD1, USP47, COPE, ZFP36, MOSPD1, POLR3D, PSMC4,
RITA1, MAPK14, NDUFA1, ACTR8, STXBP1, PHYH, ERH, THUMPD2, MPZL1, NKIRAS1, PLPP2, RPL10A, ARFGEF3, KLHL3, LRPAP1, PRSS23, CSNK1A1, FNTA, DNAJC8, APBA2, ZCCHC7, RPL32, MAP1LC3B, WDR41, CCNT1,
TUT1, TEX2, PLSCR3, SRGAP2, ENTPD6, CNFN, KIFBP, MRPS15, BFAR, LILRB3, IFT88, DENND5B, GLUL, PTTG1IP, GNPDA2, PPP4R2, EIF3G, CAND1, GSR, RPL19, TRMT1L, TNPO3, ELK4, TBC1D4, SURF1

Gene list: MAPK14_knockdown_101_GSE27869
Study: GSE27869
